CPC006 VCAP 24H-ym-155-0.31
Homo sapiens, Enrichr library LINCS L1000 Chem Pert

Set type: genes differentially expressed after treatment with a drug or compound
Resource: https://clue.io/

Up-regulated or higher (182):
PUDP, RPA1, DSTN, CDC14A, EIF1AX, CFH, PPFIBP2, ST8SIA3, CA4, ARID5B, TMEM223, EIF4EBP2, DARS1, DSG2, EFCAB11, ABCD3, CCDC91, KAT6A, JUN, AKT2, ADH5, ERG, EIF5A, CETN1, DPM2,
IQGAP1, RPL18, NRP2, FBXL12, HFE, HADH, NPHP4, PPIL2, AMDHD2, GNB5, SOX11, XBP1, CEP85, ARSD, TM6SF1, ANKRA2, ASIC2, ITGBL1, SIRT3, ADCYAP1, ALDH7A1, ATP11A, CREM, EPS8, PLIN3,
CALM1, GYPA, PPP2R5D, CALU, CYLD, NOX4, FBXO9, IL6ST, ZC3H7B, AQP1, KDM4A, NPEPL1, PDE4DIP, UBQLN2, WASHC3, CACNG5, TAF4, TBC1D1, TDRD3, DNAH9, HOXB8, FOXN1, CASP6, HNF4G, ALMS1,
HOMER2, DNAJC6, GULP1, STX1A, MAP2K5, AURKA, PPIA, FOXC2, EHD3, HDAC6, RBM15B, P4HTM, CHRDL1, NABP1, PTPN22, DNAH6, CAV1, C2CD5, AGPAT4, NPRL3, KRT5, HEMK1, SMYD3, DDX28, FOSL2,
CLCN7, ACO2, CEP72, SPAG7, IPO9, LAP3, HAGH, JPT2, ACTL8, EN1, MNAT1, CHD8, DCAF10, ARHGAP35, PKIG, HNRNPA3, HLF, TBC1D9, CDKN2D, CLEC7A, ITPR1, SNCA, ESR1, TAX1BP1, GAPDH,
ATP1B2, HIGD1B, EPM2A, CACNG4, GJB3, GABRB3, ANP32A, CXCL9, PPP2R5B, ARHGEF3, CCDC6, CCDC30, RREB1, LHCGR, PKP3, GOLGA1, APOE, PTGDR, APPBP2, PDLIM4, ITGA8, DHPS, LOXL2, PIGH, CLCNKB,
PRCP, CAPN10, ABCC6, COPZ2, SYK, JAK3, CERS4, CYP2A7, ABI2, EPAS1, CCL25, AASS, SORBS3, HIGD2A, CDKN1C, CCT6A, CBLL1, C11orf71, NPBWR2, GRM5, BAP1, SPACA9, BAG4, CNOT8, TRIM13,
TSEN2, ITGB5, CCDC59, EPOR, KERA, CD244, ARHGAP12

Down-regulated or lower (48):
BCL7A, ALDH4A1, COPB2, ARFGEF1, MBNL2, DCAF16, FZD4, UBE3C, ZMYM2, RFX5, NOLC1, GABPB1-IT1, NR4A2, EXOC7, MAPKAPK2, SMNDC1, HMG20B, LYRM1, CLIC4, IFRD2, CHIC2, APOA1, AKR1C1, ANXA2P3, ACOT7,
HNRNPL, C1orf56, BHMT2, ARPC3, ARPC2, FGF2, TUBB6, BMX, CDK6, H2BC8, AUH, DKC1, MROH9, ASGR1, PAICS, CAPN2, EFCAB14, PCM1, GRB14, MRPL19, TPD52L2, SCAND1, CD68
